BRD-A09925278_Etilefrine hydrochloride_VCAP_24.0_h_10.0_um
Homo sapiens, Harmonizome dataset LINCS L1000 CMAP Signatures of Differentially Expressed Genes for Small Molecules

Set type: small molecule perturbation
Association: gene-small molecule associations by differential expression of gene following small molecule perturbation
Measurement: gene expression by L1000 assay

Increased expression (9):
- IGLL1 (immunoglobulin lambda like polypeptide 1)
- TTC3 (tetratricopeptide repeat domain 3)
- SERPINF1 (serpin family F member 1)
- 1060P11.3
- COL3A1 (collagen type III alpha 1 chain)
- HOXC6 (homeobox C6)
- OXCT1 (3-oxoacid CoA-transferase 1)
- HOXC10 (homeobox C10)
- COL1A2 (collagen type I alpha 2 chain)

Decreased expression (16):
- CA2 (carbonic anhydrase 2)
- CEP15 (centrosomal protein 15)
- CXCL12 (C-X-C motif chemokine ligand 12)
- CXCL13 (C-X-C motif chemokine ligand 13)
- ID1 (inhibitor of DNA binding 1)
- IGFBP3 (insulin like growth factor binding protein 3)
- NEFL (neurofilament light chain)
- PLCB4 (phospholipase C beta 4)
- PNMA2 (PNMA family member 2)
- PTN (pleiotrophin)
- SALL1 (spalt like transcription factor 1)
- SEL1L3 (SEL1L family member 3)
- SLC7A5 (solute carrier family 7 member 5)
- SRPX (sushi repeat containing protein X-linked)
- ST7 (suppression of tumorigenicity 7)
- TFPI2 (tissue factor pathway inhibitor 2)
